# Gallic acid_PANC-1

Organism: Homo sapiens
Source: Harmonizome dataset Tahoe Therapeutics Tahoe 100M Perturbation Atlas
Set type: drug perturbation
Association: gene-drug perturbation associations by differential expression of gene following drug perturbation
Measurement: gene expression by RNA-seq

Gallic acid perturbation in PANC-1 cell line (Tahoe Therapeutics)

Increased expression (100):
FBL AHNAK PABPC1 SUPT5H HSP90AB1 SERPINE1 MYH9 SMAD3 AKAP12 PLOD2 UACA WWTR1 ERRFI1 APLP2 TBC1D8 PCBP2 ENO1 NPM1 EIF4G2 IPO7 YAP1 EEF1A1 TXNRD1 SFTPA2 YBX1
EIF4B ARRDC3 HUWE1 CRIM1 EEF2 KTN1 JMJD1C FNDC3B TPM3 BIRC3 ANKRD11 EIF3A OGA RPL3 APP MACF1 HSPD1 SPTBN1 PAF1 ANXA2 DYNC1H1 NFE2L1 RERE ARHGEF12 ELL2
RPL4 ATP13A3 HSPA8 HNRNPU SRRM2 BIRC2 UBR4 P4HA1 MKI67 ITGA2 CENPF YWHAQ PLEC ASAP2 DNAJC5 PPFIBP1 SET AFDN DGKD EIF4G1 PTEN HNRNPA1 MSN MYOF HSPA9
ANO6 IRAK2 NT5E HIVEP2 CD44 FAT1 KDM2A XPO1 HNRNPR P4HB PGK1 LDHA FTH1 ERO1A ITGAV CKAP5 ASPH ITPR3 PDIA3 LSM14A HSP90AA1 DCBLD1 USP9X HLTF SFPQ

Decreased expression (100):
VCL, RPS16, EGR1, GAPDH, SLC35F3, KCNMA1, VIM, TMSB10, THSD4, RPS24, RPL35A, KCNQ5, HSPG2, ATG7, AP2B1, MYO1E, SDK1, CARD18, TPT1, MT2A, TM4SF1, RPL34, RPS25, TNS3, RPLP1,
ZCCHC7, RNF220, RPLP2, RPLP0, CTSD, MTHFD1L, ZSWIM6, TRIO, HMGA2, TPM1, IER3, WSB1, NUP98, RPL11, RPS8, EXT1, RPL12, HMGA1, HSPA5, RPS5, IMMP2L, NABP1, RPS21, RPS13, ASNS,
EGFR, RPL27A, MYL12A, EIF3K, DIAPH2, GNB1, RPL9, RPS19, RABGEF1, INTS6, RAP1B, ZNF407, RSU1, PDLIM5, MSRB3, RPL31, H1-0, SBF2, NEK10, LPP, SUPT3H, RPS23, RPL28, COMMD10, NUFIP2,
PLEKHG2, ATXN1, ZNF546, RPL38, ARPC2, MCTP1, PRG2, TAS2R14, THSD7A, AGO3, RPL36A, HM13, LARP1B, RASAL2, TTC17, NF1, RPS15, STXBP5, S100A6, CAVIN1, CHCHD2, ARL6IP1, BABAM2, PATJ, ATM
